RVE-VIII-11
Homo sapiens, Enrichr library LINCS L1000 Chem Pert Consensus Sigs

Set type: genes differentially expressed after treatment with a drug or compound
Resource: https://maayanlab.cloud/sigcom-lincs/#/Download

Up-regulated or higher (249):
FAP, OAS2, COL5A1, LEF1, AMDHD2, COL14A1, DDB2, BST2, CHN1, SPOCK1, FHL2, ACTA2, SVIL, PLAU, LAMA2, PDGFRL, RAP1GAP, MX2, AKR7A2, TGIF1, KRT8, CD36, APOD, REG1A, TRIM22,
FBLN1, MAGEA1, FAS, STOM, ALDH4A1, MXRA5, RNF187, MAN1C1, SLC7A8, ITGB5, GCHFR, PARP2, MICB, ACSL5, CDKN1A, ASPN, MLPH, ZWINT, APOL1, USP18, LOX, PDLIM2, TNC, APOB, AKR1B10,
GOLGA8A, C1R, IFI16, CLTB, DSP, IKZF1, NFATC3, DHRS2, PDGFD, REG3A, PSMB9, AKR7A3, MDK, FBLN2, PDGFRA, OLFML3, TMT1A, F2RL1, PLXNA1, ADAMTS5, FABP4, IL1R1, AKR1C1, C2CD2, TP53I3,
SRPX, TBX3, AP1G2, TM4SF4, PLTP, MARCKSL1, MX1, IFI35, CD44, COL16A1, GEM, CD99, CHN2, SLC2A1, KIAA0930, LGALS3BP, CXCL12, CIDEC, ISLR, GDF15, CFD, PLAC8, ALDH1A1, CRISPLD2, KRT17,
INHBA, PSMB8, THBS2, ITGB4, AEBP1, G6PD, PLEKHA5, CBX7, SEMA3C, NID1, XAF1, SERPING1, OAS3, IFI27, GPX2, IFIT3, SCML1, PDGFRB, CLCA2, SORD, COL15A1, CCN2, COL7A1, IRF9, CRAT,
IMPA2, ABCC5, CALML3, SPON2, MFAP5, CXCL14, IGFBP4, FOXN3, C3, BRD4, F5, CAMK2N1, TYMS, GREM1, PEPD, SESN1, LTB, KRT81, YBX3, TAP1, RASIP1, TNFRSF10B, CRABP2, CD55, GOLM1,
OSR2, HERC5, IGF1, PERP, IFRD2, ISG15, COL10A1, IFI44L, ERAP1, MOXD1, DUOX2, NOTCH1, TPP1, NBL1, IFIT1, ACKR1, GSTM3, BAG2, LAGE3, DNAJA3, GPNMB, HERC6, SFRP4, CASP4, SERPINF1,
ASPH, NUP85, SNAI2, MAF, SPATA20, MICALL1, LAP3, GBP1, IFI6, CCN5, TUBG1, SLC25A1, ATF3, COL4A5, CTSK, FMOD, HOXB2, POLD4, GBP2, ECM2, TCN1, SLC7A1, AHNAK2, SLC6A8, SELENOP,
SLC3A2, HLA-B, PLXNC1, ABHD4, QDPR, SELL, FDXR, G0S2, THY1, CTSA, COQ8A, SPARCL1, SPINK1, ZEB1, S100A11, IGFBP5, IFI44, CCL19, GAS1, IL6, CILP, MORC4, SVEP1, TJP2, MTUS1,
S100A2, MMP11, CCN3, RUNX3, ANGPTL2, CPE, MXRA8, COMP, STAT1, CDKN1C, E2F2, RPS27L, GSTT1, OSBPL10, GSDME, UCP2, RSAD2, COL6A3, DCN, HOXC6, AKR1C3, C1S, SHMT2, DCLK1

Down-regulated or lower (241):
ACTC1, ADGRL2, ADK, AGAP1, AGTPBP1, AKIRIN1, AKR1D1, ALDH8A1, ALOX5AP, AMD1, ANXA3, ANXA6, ARG1, ARHGDIB, ARL3, ARL6IP5, ASCL1, ATG5, ATP2C2, ATP5MG, ATP8B1, AUTS2, BBOX1, BCAT1, BCL2A1,
BEX1, BFAR, BMP6, BPIFA1, CACNA2D2, CAPN6, CASP10, CAV2, CCL18, CCNB2, CCNC, CD14, CD177, CD52, CD9, CDC25B, CDC42, CDH2, CDV3, CEACAM5, CEACAM8, CFAP20, CHD7, CHI3L2, CHODL,
CIRBP, CIT, CITED2, CKS2, CLC, CLCA4, CLDN10, CLEC11A, CLEC5A, CMTM6, COG7, COL4A3, COMMD8, COX7A2, CRABP1, CREB1, CRIP1, CRIP2, CRIPT, CRK, CWH43, CYFIP1, DCX, DEFA4, DLGAP5,
DMXL2, DNAJB6, DNAJB9, DOCK4, E2F5, EFNA1, EHF, EIF3H, ELANE, ELF5, EZR, FABP7, FAM171A1, FAR2, FJX1, FOLR1, FOXD1, FZD3, GDI2, GMFG, GNA13, GOLT1B, GPR88, GPRC5A, GPX3,
HACD3, HAPLN1, HAS2, HERPUD1, HMMR, HP, HSPA8, ID1, IFT57, IL1RAP, IL6ST, IRX5, IVNS1ABP, JMJD6, KCNK3, KCTD12, KIF20A, KLK11, KMO, LCN2, LDHB, LEPR, LIAS, LIG4, LTA4H,
MALL, MATN2, MBNL1, ME1, ME2, MED21, MKI67, MNAT1, MRPS16, MS4A12, MS4A3, MS4A4A, MTHFD2L, MYB, MYCN, MYH10, NANOG, NCALD, NDFIP1, NDUFAB1, NEBL, NME5, NMRK1, NPIPB3, NPM1,
NPR3, NPTX2, NTHL1, OAZ1, ORC4, PCK1, PCYOX1, PDGFC, PECR, PNO1, PODXL, PPID, PRG2, PRKAR2B, PRKCQ, PRL, PROM1, PSIP1, PSMA6, PTBP3, PTHLH, PTPRO, PTX3, QKI, RAB11FIP1,
RBM3, RBM34, RGS10, RMND1, RNF125, RNF138, RPA3, RPL26, RPL26L1, RPL35, RPRD1A, RPS26, RPS5, RSL1D1, S100A12, S100A8, S100A9, SAMSN1, SATB2, SCARB2, SCEL, SCGB1A1, SCRG1, SCYL2, SELENOT,
SELENOW, SERPINA3, SFTPD, SIRT3, SLC26A2, SLC27A2, SLC27A6, SLC39A6, SLC39A8, SLPI, SMAD7, SNRPD2, SORBS2, SOX11, SSR3, STAC, STAP2, STUB1, TARP, TEK, TEX10, TMEM100, TMEM168, TMSB15A, TOMM20,
TOX, TREM1, TSPAN31, TTC1, TUBB6, TUBD1, TYRP1, USP10, VSIG4, YIPF5, ZBED2, ZNF124, ZNF277, ZNF394, ZNF430, ZNF586
